# BRD-A10523515_HY-11000_A549_6.0_h_10.0_um

Organism: Homo sapiens
Source: Harmonizome dataset LINCS L1000 CMAP Signatures of Differentially Expressed Genes for Small Molecules
Set type: small molecule perturbation
Association: gene-small molecule associations by differential expression of gene following small molecule perturbation
Measurement: gene expression by L1000 assay

Increased expression (53):
1060P11.3 ACSF2 ADAMTS1 ADH5 ADIRF AKR1B1 CD55 CDKN1C CPS1 CRIP1 CST3 E2F2 FGB GALNT12 GDF15 GPRC5A GPX2 HERPUD1 HOXB7 HSD17B11 ID2 IFI27 IRS2 KYNU MAGEA3
MAGEA6 MBOAT7 MICB MITF MUC4 P4HTM PDE1A PLAT PON2 PRAME PSAT1 PTGS2 RAP1GAP RARRES1 REG1A SERPINB6 SGK1 SLC27A2 SLC44A4 SOX4 SRSF7 STEAP1 TCIM TFPI TGFBI
TM4SF1 TMEM47 TSC22D1

Decreased expression (43):
- A2M (alpha-2-macroglobulin)
- ABCA1 (ATP binding cassette subfamily A member 1)
- ACTA1 (actin alpha 1, skeletal muscle)
- ALOX5AP (arachidonate 5-lipoxygenase activating protein)
- ASPN (asporin)
- AUTS2 (activator of transcription and developmental regulator AUTS2)
- CASP3 (caspase 3)
- CCL4 (C-C motif chemokine ligand 4)
- CCNA1 (cyclin A1)
- CEP57 (centrosomal protein 57)
- CHI3L1 (chitinase 3 like 1)
- CLTC (clathrin heavy chain)
- COL5A1 (collagen type V alpha 1 chain)
- CORO1A (coronin 1A)
- CPA3 (carboxypeptidase A3)
- CRABP1 (cellular retinoic acid binding protein 1)
- DPT (dermatopontin)
- DPYSL3 (dihydropyrimidinase like 3)
- ELN (elastin)
- FABP7 (fatty acid binding protein 7)
- FRS2 (fibroblast growth factor receptor substrate 2)
- GAL (galanin and GMAP prepropeptide)
- IDH2 (isocitrate dehydrogenase (NADP(+)) 2)
- IL1B (interleukin 1 beta)
- INSR (insulin receptor)
- ISOC1 (isochorismatase domain containing 1)
- LAPTM5 (lysosomal protein transmembrane 5)
- LGALS8 (galectin 8)
- LTF (lactotransferrin)
- MFAP2 (microfibril associated protein 2)
- MXRA5 (matrix remodeling associated 5)
- NEB (nebulin)
- NELL2 (neural EGFL like 2)
- PRKX (protein kinase cAMP-dependent X-linked catalytic subunit)
- PWP1 (PWP1 homolog, endonuclein)
- SERPING1 (serpin family G member 1)
- SLN (sarcolipin)
- SORL1 (sortilin related receptor 1)
- STAB1 (stabilin 1)
- SYNCRIP (synaptotagmin binding cytoplasmic RNA interacting protein)
- TGFB3 (transforming growth factor beta 3)
- THBS4 (thrombospondin 4)
- TTN (titin)
